Organism: Homo sapiens
Source: Harmonizome dataset Tahoe Therapeutics Tahoe 100M Perturbation Atlas
Set type: drug perturbation
Association: gene-drug perturbation associations by differential expression of gene following drug perturbation
Measurement: gene expression by RNA-seq

Increased expression (100):
- TOP2A (DNA topoisomerase II alpha)
- CENPF (centromere protein F)
- ZNF292 (zinc finger protein 292)
- TPX2 (TPX2 microtubule nucleation factor)
- PABPC1 (poly(A) binding protein cytoplasmic 1)
- HSP90AA1 (heat shock protein 90 alpha family class A member 1)
- RBM39 (RNA binding motif protein 39)
- MKI67 (marker of proliferation Ki-67)
- YAP1 (Yes1 associated transcriptional regulator)
- ANLN (anillin, actin binding protein)
- TAF1D (TATA-box binding protein associated factor, RNA polymerase I subunit D)
- NAMPT (nicotinamide phosphoribosyltransferase)
- NUP58 (nucleoporin 58)
- GOLGA4 (golgin A4)
- SGO2 (shugoshin 2)
- DIAPH3 (diaphanous related formin 3)
- PDE4D (phosphodiesterase 4D)
- APOLD1 (apolipoprotein L domain containing 1)
- HNRNPA2B1 (heterogeneous nuclear ribonucleoprotein A2/B1)
- ANKRD28 (ankyrin repeat domain 28)
- SMC4 (structural maintenance of chromosomes 4)
- CLTC (clathrin heavy chain)
- BIRC2 (baculoviral IAP repeat containing 2)
- IGFBP3 (insulin like growth factor binding protein 3)
- ASPM (assembly factor for spindle microtubules)
- HMMR (hyaluronan mediated motility receptor)
- CALM2 (calmodulin 2)
- DERA (deoxyribose-phosphate aldolase)
- CEP250 (centrosomal protein 250)
- CKAP2 (cytoskeleton associated protein 2)
- ECT2 (epithelial cell transforming 2)
- HSP90B1 (heat shock protein 90 beta family member 1)
- STAT1 (signal transducer and activator of transcription 1)
- COG5 (component of oligomeric golgi complex 5)
- KTN1 (kinectin 1)
- CKAP5 (cytoskeleton associated protein 5)
- FXR1 (FMR1 autosomal homolog 1)
- NPM1 (nucleophosmin 1)
- XPO1 (exportin 1)
- KIF5B (kinesin family member 5B)
- HNRNPH1 (heterogeneous nuclear ribonucleoprotein H1)
- TXNRD1 (thioredoxin reductase 1)
- ATF7IP (activating transcription factor 7 interacting protein)
- UBR5 (ubiquitin protein ligase E3 component n-recognin 5)
- HNRNPA1 (heterogeneous nuclear ribonucleoprotein A1)
- PAPOLA (poly(A) polymerase alpha)
- SBNO1 (strawberry notch homolog 1)
- NCOA6 (nuclear receptor coactivator 6)
- TBC1D5 (TBC1 domain family member 5)
- AKAP9 (A-kinase anchoring protein 9)
- YBX3 (Y-box binding protein 3)
- KDM2A (lysine demethylase 2A)
- EEF2 (eukaryotic translation elongation factor 2)
- IPO7 (importin 7)
- MYH9 (myosin heavy chain 9)
- SREK1 (splicing regulatory glutamic acid and lysine rich protein 1)
- HNRNPU (heterogeneous nuclear ribonucleoprotein U)
- NCAPD2 (non-SMC condensin I complex subunit D2)
- TRIO (trio Rho guanine nucleotide exchange factor)
- MED13L (mediator complex subunit 13L)
- KMT2E (lysine methyltransferase 2E (inactive))
- PUM2 (pumilio RNA binding family member 2)
- DLGAP5 (DLG associated protein 5)
- MKLN1 (muskelin 1)
- AHCTF1 (AT-hook containing transcription factor 1)
- DYNC1H1 (dynein cytoplasmic 1 heavy chain 1)
- HUWE1 (HECT, UBA and WWE domain containing E3 ubiquitin protein ligase 1)
- IQGAP1 (IQ motif containing GTPase activating protein 1)
- FNIP1 (folliculin interacting protein 1)
- APLP2 (amyloid beta precursor like protein 2)
- MIS18BP1 (MIS18 binding protein 1)
- ELL2 (elongation factor for RNA polymerase II 2)
- ANXA2 (annexin A2)
- DDX46 (DEAD-box helicase 46)
- ARHGEF12 (Rho guanine nucleotide exchange factor 12)
- LRRFIP2 (LRR binding FLII interacting protein 2)
- CEP152 (centrosomal protein 152)
- NUP98 (nucleoporin 98 and 96 precursor)
- SPTBN1 (spectrin beta, non-erythrocytic 1)
- ARL6IP1 (ARL6 interacting reticulophagy regulator 1)
- LDHB (lactate dehydrogenase B)
- OLA1 (Obg like ATPase 1)
- HJURP (Holliday junction recognition protein)
- BUB1 (BUB1 mitotic checkpoint serine/threonine kinase)
- GOLT1B (golgi transport 1B)
- ATP13A3 (ATPase 13A3)
- ITCH (itchy E3 ubiquitin protein ligase)
- PCBP2 (poly(rC) binding protein 2)
- GBE1 (1,4-alpha-glucan branching enzyme 1)
- SMYD3 (SET and MYND domain containing 3)
- PRC1 (protein regulator of cytokinesis 1)
- GOLGB1 (golgin B1)
- ANKRD36 (ankyrin repeat domain 36)
- KIAA1328 (KIAA1328)
- NUCKS1 (nuclear casein kinase and cyclin dependent kinase substrate 1)
- COPB1 (coat protein complex I subunit beta 1)
- RB1CC1 (RB1 inducible coiled-coil 1)
- SPAG5 (sperm associated antigen 5)
- ACIN1 (apoptotic chromatin condensation inducer 1)
- LDHA (lactate dehydrogenase A)

Decreased expression (100):
- TMSB10 (thymosin beta 10)
- TPT1 (tumor protein, translationally-controlled 1)
- ZC3HAV1 (zinc finger CCCH-type containing, antiviral 1)
- FNDC3B (fibronectin type III domain containing 3B)
- HMGA2 (high mobility group AT-hook 2)
- ANGPTL4 (angiopoietin like 4)
- SERPINE2 (serpin family E member 2)
- PALM2AKAP2 (PALM2 and AKAP2 fusion)
- PHLDB2 (pleckstrin homology like domain family B member 2)
- PLOD2 (procollagen-lysine,2-oxoglutarate 5-dioxygenase 2)
- SDC4 (syndecan 4)
- PRSS23 (serine protease 23)
- GAPDH (glyceraldehyde-3-phosphate dehydrogenase)
- VIM (vimentin)
- SLC38A2 (solute carrier family 38 member 2)
- IGF2 (insulin like growth factor 2)
- RIGI (RNA sensor RIG-I)
- CD55 (CD55 molecule (Cromer blood group))
- TIMP1 (TIMP metallopeptidase inhibitor 1)
- CD44 (CD44 molecule (IN blood group))
- IER3 (immediate early response 3)
- PNRC1 (proline rich nuclear receptor coactivator 1)
- MTHFD1L (methylenetetrahydrofolate dehydrogenase (NADP+ dependent) 1 like)
- S100A10 (S100 calcium binding protein A10)
- PRR16 (proline rich 16)
- SVIL (supervillin)
- SLC25A37 (solute carrier family 25 member 37)
- RPL35A (ribosomal protein L35a)
- KCNMA1 (potassium calcium-activated channel subfamily M alpha 1)
- FNDC3A (fibronectin type III domain containing 3A)
- PTMA (prothymosin alpha)
- MAP3K5 (mitogen-activated protein kinase kinase kinase 5)
- LOC112694756 (uncharaterized LOC112694756)
- PCED1B (PC-esterase domain containing 1B)
- NPAS2 (neuronal PAS domain protein 2)
- PMEPA1 (prostate transmembrane protein, androgen induced 1)
- TANC2 (tetratricopeptide repeat, ankyrin repeat and coiled-coil containing 2)
- LRRFIP1 (LRR binding FLII interacting protein 1)
- AKAP13 (A-kinase anchoring protein 13)
- TM4SF1 (transmembrane 4 L six family member 1)
- BMPR2 (bone morphogenetic protein receptor type 2)
- HLA-C (major histocompatibility complex, class I, C)
- HLA-B (major histocompatibility complex, class I, B)
- BTG1 (BTG anti-proliferation factor 1)
- POTEF (POTE ankyrin domain family member F)
- N4BP2L2 (NEDD4 binding protein 2 like 2)
- SERPINE1 (serpin family E member 1)
- ZBTB20 (zinc finger and BTB domain containing 20)
- PODXL (podocalyxin like)
- ITGA2 (integrin subunit alpha 2)
- ERC2 (ELKS/RAB6-interacting/CAST family member 2)
- NALCN (sodium leak channel, non-selective)
- ZSWIM6 (zinc finger SWIM-type containing 6)
- FTH1 (ferritin heavy chain 1)
- FLNB (filamin B)
- WSB1 (WD repeat and SOCS box containing 1)
- HERC4 (HECT and RLD domain containing E3 ubiquitin protein ligase 4)
- IRAK2 (interleukin 1 receptor associated kinase 2)
- SH3KBP1 (SH3 domain containing kinase binding protein 1)
- MARCKS (myristoylated alanine rich protein kinase C substrate)
- COL5A1 (collagen type V alpha 1 chain)
- GPC6 (glypican 6)
- WARS1 (tryptophanyl-tRNA synthetase 1)
- KLF3 (KLF transcription factor 3)
- BASP1 (brain abundant membrane attached signal protein 1)
- SOD2 (superoxide dismutase 2)
- ZFHX3 (zinc finger homeobox 3)
- MYO9B (myosin IXB)
- MT2A (metallothionein 2A)
- HLA-A (major histocompatibility complex, class I, A)
- ARHGEF28 (Rho guanine nucleotide exchange factor 28)
- SIPA1L3 (signal induced proliferation associated 1 like 3)
- ABTB2 (ankyrin repeat and BTB domain containing 2)
- NT5E (5'-nucleotidase ecto)
- RAI14 (retinoic acid induced 14)
- PRKCA (protein kinase C alpha)
- ATG7 (autophagy related 7)
- ENO2 (enolase 2)
- BICD1 (BICD cargo adaptor 1)
- SMURF2 (SMAD specific E3 ubiquitin protein ligase 2)
- SAMD4A (sterile alpha motif domain containing 4A)
- UBE2E2 (ubiquitin conjugating enzyme E2 E2)
- ACTG1 (actin gamma 1)
- GNPDA1 (glucosamine-6-phosphate deaminase 1)
- OASL (2'-5'-oligoadenylate synthetase like)
- CCND1 (cyclin D1)
- AHNAK2 (AHNAK nucleoprotein 2)
- PITPNC1 (phosphatidylinositol transfer protein cytoplasmic 1)
- UBB (ubiquitin B)
- CCDC91 (coiled-coil domain containing 91)
- PLEK2 (pleckstrin 2)
- PURA (purine rich element binding protein A)
- TIMP2 (TIMP metallopeptidase inhibitor 2)
- PFN1 (profilin 1)
- PMAIP1 (phorbol-12-myristate-13-acetate-induced protein 1)
- ZBTB7A (zinc finger and BTB domain containing 7A)
- SPOCK1 (SPARC (osteonectin), cwcv and kazal like domains proteoglycan 1)
- TRIM56 (tripartite motif containing 56)
- MACF1 (microtubule actin crosslinking factor 1)
- SQSTM1 (sequestosome 1)

Set: Apalutamide_SW 1271
Apalutamide perturbation in SW 1271 cell line (Tahoe Therapeutics)
